Organism: Homo sapiens
Source: Harmonizome dataset Tahoe Therapeutics Tahoe 100M Perturbation Atlas
Set type: drug perturbation
Association: gene-drug perturbation associations by differential expression of gene following drug perturbation
Measurement: gene expression by RNA-seq

Increased expression (100):
- PDE4D (phosphodiesterase 4D)
- GBE1 (1,4-alpha-glucan branching enzyme 1)
- DOCK4 (dedicator of cytokinesis 4)
- FTH1 (ferritin heavy chain 1)
- MT2A (metallothionein 2A)
- FMNL2 (formin like 2)
- ARIH1 (ariadne RBR E3 ubiquitin protein ligase 1)
- RICTOR (RPTOR independent companion of MTOR complex 2)
- MCL1 (MCL1 apoptosis regulator, BCL2 family member)
- IGFBP3 (insulin like growth factor binding protein 3)
- PITPNC1 (phosphatidylinositol transfer protein cytoplasmic 1)
- HIVEP2 (HIVEP zinc finger 2)
- ELL2 (elongation factor for RNA polymerase II 2)
- FNDC3B (fibronectin type III domain containing 3B)
- SOD2 (superoxide dismutase 2)
- ZSWIM6 (zinc finger SWIM-type containing 6)
- COPA (coat protein complex I subunit alpha)
- SMOC1 (SPARC related modular calcium binding 1)
- NFAT5 (nuclear factor of activated T cells 5)
- AKAP12 (A-kinase anchoring protein 12)
- HERC4 (HECT and RLD domain containing E3 ubiquitin protein ligase 4)
- SAMD4A (sterile alpha motif domain containing 4A)
- AKAP13 (A-kinase anchoring protein 13)
- MACF1 (microtubule actin crosslinking factor 1)
- DOCK5 (dedicator of cytokinesis 5)
- BMP6 (bone morphogenetic protein 6)
- GLS2 (glutaminase 2)
- WAC (WW domain containing adaptor with coiled-coil)
- ATXN1 (ataxin 1)
- BNIP3L (BCL2 interacting protein 3 like)
- KTN1 (kinectin 1)
- ACTG1 (actin gamma 1)
- EGFR (epidermal growth factor receptor)
- BRD2 (bromodomain containing 2)
- PHLDB2 (pleckstrin homology like domain family B member 2)
- TBC1D8 (TBC1 domain family member 8)
- NUMB (NUMB endocytic adaptor protein)
- KIAA0319 (KIAA0319)
- UBASH3B (ubiquitin associated and SH3 domain containing B)
- EEF2 (eukaryotic translation elongation factor 2)
- ABTB2 (ankyrin repeat and BTB domain containing 2)
- ARHGAP26 (Rho GTPase activating protein 26)
- PPFIBP1 (PPFIB scaffold protein 1)
- TRIO (trio Rho guanine nucleotide exchange factor)
- SPOCK1 (SPARC (osteonectin), cwcv and kazal like domains proteoglycan 1)
- RABGEF1 (RAB guanine nucleotide exchange factor 1)
- SPIRE1 (spire type actin nucleation factor 1)
- EPAS1 (endothelial PAS domain protein 1)
- EPG5 (ectopic P-granules 5 autophagy tethering factor)
- ITGA2 (integrin subunit alpha 2)
- DIP2B (DIP2 acetate--CoA ligase B (putative))
- GPRC5A (G protein-coupled receptor class C group 5 member A)
- LAMC2 (laminin subunit gamma 2)
- MYO1E (myosin IE)
- SEC31A (SEC31 homolog A, COPII component)
- MED13 (mediator complex subunit 13)
- CCNL1 (cyclin L1)
- KIF13A (kinesin family member 13A)
- BTBD9 (BTB domain containing 9)
- NDRG1 (N-myc downstream regulated 1)
- SFPQ (splicing factor proline and glutamine rich)
- PTPRJ (protein tyrosine phosphatase receptor type J)
- PMEPA1 (prostate transmembrane protein, androgen induced 1)
- CDK13 (cyclin dependent kinase 13)
- ATP2B1 (ATPase plasma membrane Ca2+ transporting 1)
- ITCH (itchy E3 ubiquitin protein ligase)
- MAP4K4 (mitogen-activated protein kinase kinase kinase kinase 4)
- CNOT1 (CCR4-NOT transcription complex subunit 1)
- HMOX1 (heme oxygenase 1)
- VPS13B (vacuolar protein sorting 13 homolog B)
- ZEB1 (zinc finger E-box binding homeobox 1)
- UMAD1 (UBAP1-MVB12-associated (UMA) domain containing 1)
- RB1CC1 (RB1 inducible coiled-coil 1)
- DHRSX (dehydrogenase/reductase X-linked)
- IMMP2L (inner mitochondrial membrane peptidase subunit 2)
- ZNRF1 (zinc and ring finger 1)
- KAT6B (lysine acetyltransferase 6B)
- KCNMA1 (potassium calcium-activated channel subfamily M alpha 1)
- GOLGA4 (golgin A4)
- EXOC6B (exocyst complex component 6B)
- TFPI (tissue factor pathway inhibitor)
- OPTN (optineurin)
- ABL2 (ABL proto-oncogene 2, non-receptor tyrosine kinase)
- KMT2C (lysine methyltransferase 2C)
- LPP (LIM domain containing preferred translocation partner in lipoma)
- GOLGB1 (golgin B1)
- TANC2 (tetratricopeptide repeat, ankyrin repeat and coiled-coil containing 2)
- PCBP2 (poly(rC) binding protein 2)
- PUM2 (pumilio RNA binding family member 2)
- LRCH3 (leucine rich repeats and calponin homology domain containing 3)
- GRB10 (growth factor receptor bound protein 10)
- CD44 (CD44 molecule (IN blood group))
- SNX9 (sorting nexin 9)
- ARFGEF1 (ARF guanine nucleotide exchange factor 1)
- ZFAND3 (zinc finger AN1-type containing 3)
- CDCP1 (CUB domain containing protein 1)
- HSPA8 (heat shock protein family A (Hsp70) member 8)
- CMIP (c-Maf inducing protein)
- FERMT2 (FERM domain containing kindlin 2)
- FNIP1 (folliculin interacting protein 1)

Decreased expression (100):
TXNRD1 PM20D1 HSP90AA1 ROBO2 HSPA5 GRAMD1B TMSB10 FGB TFPI2 NQO1 PTMA HNRNPA2B1 ASPH BICC1 TOP2A EFNA5 RAD21 RPS27A FTL PRKDC HDAC9 CAVIN1 XRCC5 MKI67 SLC38A2
NEGR1 ECT2 CYP1B1 SYNE2 FGG RPL19 HSP90B1 ENO1 MBNL1 RPL23 SEMA3A RTN4 AP2B1 NPM1 THBS1 DST AHR ADGRG6 WDR43 NUCKS1 WWOX TUBB ANLN AHNAK LANCL1
CANX CALM2 SCD KPNB1 RAD51B RPL4 YBX1 SLC7A11 SRGN MYL12B CYRIB NHSL1 CCT5 RSL1D1 RERE CENPF BIRC2 IER3 ANXA2 NAMPT CAP1 NCOA7 ACTR2 SPTBN1 USP3
ACACA LAMB1 TNPO1 RPS21 YBX3 KCNQ5 ZNF804A TM4SF1 GAPDH ANKRD28 RHEB BIRC3 YWHAB GARS1 RPLP1 BLTP2 HMGB1 SF3B2 S100A6 PFDN2 NRG1 HNRNPU HIF1A ERBIN LDHB

Set: 4EGI-1_NCI-H2030
4EGI-1 perturbation in NCI-H2030 cell line (Tahoe Therapeutics)
